Organism: Homo sapiens
Source: Enrichr library LINCS L1000 Chem Pert
Set type: genes differentially expressed after treatment with a drug or compound
Resource: https://clue.io/

Up-regulated or higher (76):
ABHD4 ADAMTS8 ADH5 ALDOB ANKRD12 AOX1 ARHGAP33 BRAP CACNA1G CACNB2 CALD1 CAPN7 CBLL1 CD81 CDX1 CEP97 CLCNKB CLN3 CNOT7 COCH CYP1A2 DPYSL4 DTL DTNA EDA
EIF3A EP300 ESR1 FBLN2 FOXO3 GAPDH H2BC8 HAVCR1 HTR5A HUS1 ITGA5 ITGBL1 KCNJ12 KCNMA1 KCNS3 KIR3DL3 MAP2K2 MEIS3P1 MLNR MT1G MTMR7 NBR1 NCR3 NEU2 NFX1
NPR1 NR4A2 NRIP1 NRP2 NRXN2 PATJ PCDH1 PDE4DIP PLSCR2 PLXNB2 PMAIP1 POU3F2 PRDM4 PRNP PTMA PTPRC RASGRP2 RFX1 SERPINA6 SLC29A1 SMC1A SNU13 TBXA2R TCP10L3 TDRD3
WSB1

Down-regulated or lower (155):
ABLIM1, ACAP1, ACTR5, ADGRE3, AJAP1, ALDOB, ALPK3, APOC4, APOE, APPBP2, APRT, ARHGAP28, ASGR2, ASPH, ATP5PB, ATP6V1D, BATF, BHLHE40, BLCAP, BMP1, BNIP3L, BRCA2, BTBD7, C8A, CA12,
CA4, CACFD1, CACNA1G, CACNA1I, CACNA1S, CADM4, CALB2, CALM3, CALR, CAPRIN2, CASP2, CASP3, CASP7, CBFA2T2, CCDC40, CCDC81, CCL18, CCN2, CCND3, CCT3, CD164, CD7, CDC14B, CDC25A, CEBPE,
CENPN, CETN3, CIAO3, CLASP1, CNOT4, CNPY2, COL10A1, COL8A1, COX5B, CRK, CRYBB1, CRYZ, CSGALNACT2, CSPG5, CSTF1, CTNND1, CUL4B, CYP1A1, CYP2A6, CYTL1, DBP, DDR1, DENND4C, DHRS2, DNAH17,
DSG2, E2F4, ECPAS, EEA1, EED, ELAVL1, ENPP1, EPS8, EPX, ERBB2, ESRRA, EXOC3, EXOC7, FAM162A, FAXDC2, FBN2, FBXO11, FBXW7, FGFR1, FGFR2, FRMD4B, GABRR2, GATA4, GGTLC2, GTF2H5,
H2AC6, H2BC12, HAUS7, HDAC6, HES1, HMBS, IKBKB, IKBKE, ILK, IPO7, KHDC4, KIFBP, KIR3DL1, KYAT3, LINC00574, LINC01558, LSR, MAPKAPK5, METRN, MTFR1, NALF2, NAXD, NET1, NFIB, NGRN,
NPBWR2, OXCT1, PGRMC1, PIP4K2B, PMP22, PPP1R13B, PROM1, PSMC6, QTMAN, RAB27A, RAI14, RPL39L, RTL10, SATB1, SCAND1, SGCB, SKP1, SLC35F6, STAT5B, TEDC2, TGFBR2, TIMM17B, TJP1, TMEM230, TPD52L2,
VPS28, ZMYM2, ZNF821, ZNF83, ZNF862

Set: CPC015 NPC 24H-cgk 733-10.0
